Set: CTD-2587H24.5-ASO_G0267577_01-DEGs (part 3 of 3)
Species: Homo sapiens
Database: Enrichr library FANTOM6 lncRNA KD DEGs
Set type: genes differentially expressed after knockdown, knockout, mutation or overexpression of the named gene
Resource: https://fantom.gsc.riken.jp/6/

Down-regulated or lower, continued:
ITSN1, DEPDC1-AS1, SECTM1, HLA-DPB2, H2AC6, MMAB, MAMSTR, FDPS, ARFRP1, SLC25A27, POLR2J3-UPK3BL2, SAMM50, UTP18, RGS12, GRK5, PTK7, MGAT5B, TRMT9B, COPG2, TGFB1I1, NBPF3, ELOA-AS1, YTHDC2, GPALPP1, SLC9D1,
KXD1, RRP15, H1-10, BCLAF3, H2BC12L, ING5, C4orf33, PRSS23, NCAPH, AR, CKAP5, SEMA3D, HDGFL3, IL15, PIAS4, SHOX, DIO2, GXYLT1, ZNRF1, SHMT1, GEMIN7, TAOK1, RBM27, FAM234A, SMARCA5,
SLC45A4, LSM2, BMS1, FOCAD, GLG1, HMOX2, KCNIP3, PACSIN2, NUP54, GRB10, LOC105375519, MMACHC, NME5, GHR, PTK2, DPY19L3, TMEM198B, TOX, PRRT3-AS1, SIRT5, LOC100130283, ERC1, INVS, CDC14B, SFRP1,
SEPTIN4, PCDHGA3, ZDHHC14, SLCO2A1, TMPPE, INTU, VPS45, PTPN3, POLR2J2, PAAF1, TMEM97, SUMO1, RFWD3, ARHGAP11A, PYGL, CFLAR, AKAP9, CCDC88A, SLC25A43, VGLL3, ANKEF1, RFC4, PRPF6, CEP41, TMED8,
CRYBB2P1, APPL1, FAF1, FERMT1, H1-1, PAPSS2, IMPA2, SNAPC3, ARHGAP6, LEF1, ORC3, KCNC4, MYO10, IPO11-LRRC70, ZRANB3, CEPT1, CATSPERT, CD99L2, HLCS, RANBP1, OSCP1, EEFSEC, USP14, VPS13A, NSD2,
ZNF25, PICALM, ALX3, MRPL48, H2BC13, TNFRSF11B, NTNG1, MYEOV, SRGAP1, WTAPP1, MYO6, IQCH-AS1, MTARC2, SPARC, TNFSF12-TNFSF13, DUSP18, LOC101927480, BRCA2, RDH5, SHKBP1, CRACD, CBY1, ALG14, TP53BP1, IRAK1BP1,
POLA2, KCTD20, THEM6, PGAP2, LCOR, ACAD10, NDUFS4, GCDH, PYGO2, STAG1, TMEM216, H1-0, LY75, B4GALT1, NARS2, HSD17B12, CPXM1, MAGI2-AS3, AHCYL2, MCPH1, ADGRD1, BRD8, GNAZ, MED15, ANKRD29,
PLS1, PPP3CB-AS1, TBC1D24, RPRD1A, ZNF599, FBXO5, LOC100289473, EPSTI1, MET, ARL10, CCNB1, SPEF2, TRPV2, NDRG3, MCM3, ARL17A, MICU1, EXOG, SEC31A, TUB, GALNT6, CDCA3, STK33, CCDC136, DPY19L2,
SKA1, STEAP3, DENND2D, LZTS1, DCAF1, ASCC1, PTPRJ, AUTS2, NPAS2, CAMK1D, SGPP1, PTPRF, HOXA13, DNAJC6, NT5C2, HOXD8, PIP4K2A, CHAF1B, SGMS2, AKAP13, POLD3, SEMA3A, PRPS1, PLA2G12A, SCAPER,
ZNF566, RAP1B, NEK7, ANXA7, NHLRC2, HIRIP3, SMDT1, SNCAIP, SNX18, TRIT1, SCP2, TK1, ARMC1, PM20D2, FAHD2B, ZBTB12, DPYSL3, STS, PRRX2, JAM2, MLLT1, ENOX2, DHRS12, PDZD11, NCAPD2,
PMPCB, IFT88, TTC27, ASXL2, EXOSC3, GNB1L, AP1S3, PPARD, MIR152, AFG1L, SLC16A7, IFTAP, LOXL4, DGKD, FTX, RAB2A, SDK1, SAMD4B, ARMC2, LRP11, NUP214, TRERF1, DAB2, SH3YL1, FRA10AC1,
SFSWAP, SMARCA1, CEMIP, SLX4IP, TYW1, FAHD2A, ST7-OT3, SMIM20, UBE2E1, ITCH, CNOT1, PLPP4, EFNA5, NDUFA10, NOX4, EIPR1, SYT1, DGCR6, SNTB1, ANKRD44, SLC1A4, TEX29, ADAMTS3, CDYL, CHD1L,
PTBP2, LOXL2, STXBP4, NUB1, PDZRN3, PEAK1, GPR161, ADPRH, RMND5B, PTGER4, COQ4, RNF138, ADAMTS1, MTMR10, COG4, TLE1, TLCD4, ZHX1-C8orf76, POLK, PDLIM1, CHRM2, SHLD2, CDH4, SPC24, CTNNA1,
ZNF587B, KNL1, EP400, TLK1, CASP8AP2, MEN1, GIHCG, RFX2, FAM168A, CCDC167, CCNB2, KDM4C, PDS5A, NPHP1, SPRED2, HNRNPR, SFPQ, UBE2R2, RFC3, SNRPD1, NIN, RIN3, MON2, IMPACT, ADD3,
CADPS, RANBP3, ERCC6L, BRD4, MNAT1, LMAN1, CERS5, MYLK, SLC4A8, TNIK, KLHL13, PRKAR2A, SRPX, HS3ST3A1, KLHL27, FANCG, EXT1, SPEG, PI4K2B, MGST3, SLC35A3, SMIM7, CEP83, CENPS, ALDH1A3,
RAB7A, TMEM256, TRAFD1, KCNMB2, THBS1, TNFRSF19, ADIRF, AFF3, USP10, AKAP12, ACTG1, LPAR1, KLF8, ESYT2, FHIT, PPP2R5A, MAP7D3, GPSM2, BLVRA, UBE2V2, KRABD2, SLC12A9, ATP13A3, TMT1A, DHRS4L2,
CDK6, CTCF, HMGN2, FOXM1, CHKB-DT, ATOH8, DCTN3, RAD51-AS1, NDUFV3, TNS3, ZNF324B, VPS53, SYNJ2BP-COX16, ERICH5, POLR3G, EFCAB7, ODF2, RNF34, ST3GAL4, POLR3GL, TENM2, LRRC8D, SMO, PPP2R5E, GNL3L,
PFKP, C6orf89, MCRIP1, ZMAT5, IMMP1L, ANKRD36B, SVEP1, MMADHC-DT, KIF13A, ATP8B1-AS1, DNAJC5, THBS3, PPP1R37, PDK1, SNX29, MIR1915, SETD2, DBR1, ERICH6-AS1, FANCD2, TXNDC16, CNKSR3, MIR4479, PITPNM2, VPS13B,
DLGAP5, NOL10, LDLR, ALDH7A1, DNAAF4-CCPG1, JAM3, NCOA2, WDR25, INTS9, ADD1, MTSS2, CAMKK1, LRRC15, GAS6-DT, AMMECR1, EIF4ENIF1, PIGS, H2AC20, CSRP1, NUCB2, ZYG11B, CDH2, GCNT1, CACHD1, PPP1R13B,
CCM2, LOC122539212, H4C3, SPIN1, LRSAM1, FXN, RAD54B, RBM34, PITPNM3, LDLRAD3, ZNF221, RPRD1B, H2AC13, TBX5-AS1, GATD3, MSH5-SAPCD1, TBCK, NEDD9, DCLK2, PMP22, LRRFIP2, KIF21A, NDUFA9, ANO10, PARD3,
SLCO3A1, CDK5RAP1, RNF144A, GEMIN6, KRIT1, MBTPS1, FSTL1, HCFC1R1, H3C4, CLNS1A, SLFN11, PARP10, MIRLET7BHG, PGM5, RBMS3, SEMA3C, SLC17A9, SNX4, S1PR2, EMB, LRRK1, NHSL1, PSMD1, TTC1, ATXN2,
TSFM, CNOT9, RAPGEF1, RAD50, SYNJ2, MAP4K5, FBXO16, ANAPC11, RAD18, ADNP, LMLN, METTL9, HUNK, MSRA, KIRREL1, TM2D1, CDKAL1, CHSY1, MID1, FERRY3, PKMYT1, RAB8A, RRAS2, FTO, KCTD17,
LINC01085, DIS3L, COL8A1, PARP4, ARHGAP35, KDELR3, PXN, MIR574, TRAPPC11, CENPU, CEP89, FAM107A, ANK1, RAC3, JPT1, AP1B1, CARD8, ATG7, MVB12B, NUP153, KIF24, NDUFA6-DT, HELZ, ANGPT1, RACGAP1,
MELK, PDHA1, ZC3HC1, RNF170, SFXN4, BMAL2, SMARCAD1, UNC5B, RNF157, SUCLA2, LINC02593, ADCY9, STXBP6, TTLL1, TSPAN5, CD109, CDKN2B-AS1, ARRDC1, FOXF2, SDC3, CNTRL, KIRREL3, ARPC2, OSBP2, CLBA1,
ANAPC7, TBC1D9B, VPS36, MAPK9, CSDC2, PLK1, NUP107, NACC2, HP1BP3, SUPT3H, LINC01397, ADAM10, PLEKHA4, SERTAD4, MAP3K14, LINC01615, USP28, MYO9B, CDIN1, UAP1, ZNF573, IL17RD, RASSF3, MPP1, PRORP,
QTMAN, CACNA1C-IT2, MSH6, SAXO6, CYB5B, RECK, NCK2, BBS5, PCDHGB2, PMVK, TDRD7, FPGT, FSIP1, CELF2, SUCLG1, PKIG, LMOD1, H4C11, RUVBL2, PRR4, LARP1B, PCSK9, KIF1B, USP40, CROCC,
DNAJC1, DNAJC15, TMEM231, RSU1, MGLL, COQ5, PDIA5, MIPOL1, DYM, GSAP, LOC105372522, IFT38, MYO1D, CNN2, ERI1, RUNX2, CENPI, NCAM1, DHRS4, CARD10, AK9, ZNF594-DT, PCDHGA4, LINC01503, CLASP2,
SFI1, METTL15, TMEM71, COL1A1, LIPA, DHRS7B, MINDY1, ID3, KANK1, C22orf46P, KYAT1, TMEM220, EHHADH, ACP6, RAB11FIP3, RUBCNL, MELTF-AS1, BOC, CCNA1, CCDC15, RABL6, TTC39C, TRAF2, NFIA, ZNF518A,
DDX6, MYPN, PRDM11, FMC1-LUC7L2, ENPP2, ARB2A, TMEM143, HNRNPD, TMEM106A, HMBOX1, SLC41A2, PHLPP1, ZNF18, STAU1, RAD51C, RECQL4, RPS6KA3, FARSB, UBXN11, PPIL3, DELE1, SLC35E2B, KIF4B, ACE, PSTPIP2,
FOXP2, FAM111B, UBE2K, TAPT1, PIGO, NNT, HSPG2, KPNA5, TET1, NPRL3, KAT2B, IPO5, TRPC4AP, CENPN, PFDN1, CSMD2, RASSF4, MTHFS, SGCD, ABR, OIP5-AS1, DDAH1, SLF1, TAF2, PRR11,
CFAP46, C21orf58, PYCR3, UBE2T, ACADM, LRRC23, TOPBP1, GNB4, PHF8, ZNF567-DT, NRSN2, EEF2K, AGGF1, UBE2F, CEP72, CYTH1, PRKAA2, FLJ12825, HTT, CYP26B1, COMMD1, PIWIL4, H1-3, UBE2D2, WDR33,
METTL8, SMG6, SLC27A3, SLAIN2, GLRX3, MMP16, RMI1, TXNDC12, CCDC149, BDP1, DTL, H1-2, MIGA1, LITATS1, PTPRD-AS1, MORN2, TPM4, BEND6, SLC6A17, LMBRD2, NUP160, COPS6, PACS1, EIF2B3, IFT52,
TCERG1, ELOVL5, EVI5L, MTFR1L, CBX5, NEMP2, CMAHP, CCDC34, MCM6, JAKMIP3, STIM1, LRFN3, ASF1A, RAP1GDS1, WIPF2, EFEMP1, RGN, COL3A1, ARL1, STX18-AS1, PRKDC, ST3GAL2, JADE3, UQCC1, CNOT10,
ZNF695, ZNF474, LRRN4CL, ENPP1, CWF19L1, MSC-AS1, GFOD1, WTIP, CUL3, RRM1, TM9SF4, LINC01776, LRP8-DT, EMP2, PUDP, ARHGAP20, PHF6, RAB15, BICD1, UBAC1, SCOC-AS1, SNTB2, ZNF184, KDELR2, SLC45A1,
SCRN3, SMAD3, PRPH2, ADAMTS12, HMSD, KIF15, ERI3, CENPE, CDA, SEC24A, PGAP3, DPH5-DT, POSTN, KANSL3, ETNK2, DFFA, LRRC34, ZNF76, NMI, HAND2, TCHP, ATXN1, AGFG1, WNT2B, A4GALT,
ITPKB, DHCR24, THTPA, SNX14, HIBADH, TTLL5, DPYSL2, CCNF, MRTFA, SYNE3, SNTG2, IRX3, NUP205, MSH5, ARL3, VRK1, NRGN, CBX1, SLC9A7, RMDN1, EZR, CACTIN, VAV2, HEG1, ZFHX3-AS1,
NEK2, FBXL7, NGF, RNF24, CNBP, BAIAP2-DT, CDK5RAP2, KCNE4, BICC1, APBB1IP, SYNC, TMEM138, FBXW8, HACD2, MAST3, RNASEH2B, LNPK, TMEM80, UXS1, NICN1, WDR7, ECPAS, EVC2, LOC100505715, TAF6,
CCDC25, RAB6A, MRPL37, HECTD4, ZNF684, LIG1, RPL39L, CCDC180, TCEA1, IAH1, MEF2C, SLC19A1, DYNC1H1, LIMCH1, SEC23A, TBC1D13, IQCK, RYK, NID2, MIAT, SENP2, EPB41, SPRY1, TOP2A, BMP2K,
MARVELD2, GALNT15, MOCOS, PRKG1, MTCL1, TIMMDC1, UBE2D4, RBM5, OSBPL8, UEVLD, EPS8, DPP4-DT, FRY, TCF25, PCDHGB3, ACSL4, CERS4, SLC39A11, TMEM268, TMEM165, EMILIN2, ADORA2B, HTRA3, EXOC2, ZGRF1,
CASP4LP, MASP1, CLIC4, FBXO4, ITGA11, KIDINS220, SDCCAG8, LARP4B, UBAP2L, ATAD3A, RALGAPA2, WDR27, RAB8B, ZC3HAV1L, AGK, COL6A2, GFPT1, CENATAC, LSM12, SLC25A14, ZNF655, NCOR1, MIX23, SUGT1P4-STRA6LP, NTM,
GRK3, COMMD7, SKA3, SMIM11, ARHGEF10, ACYP1, FENDRR, MEF2C-AS1, SPPL2A, CXCL14, LOC105376156, CLCN6, MED16, COPE, CHST7, SNHG33, HAUS8, MTREX, ARHGAP18, STMN1, CSE1L, CTNNBL1, MRPL42, VTI1A, LMAN2L,
CINP, ACTR3, TULP3, SKAP2, CDC20, UBE3C, FARP1, ZGPAT, ATAD2, SNX27, SUGT1, SLC30A9, CKS1B, NEK11, PDGFD, MKS1, UBA6-DT, LINC01572, CAMK4, FUT8, EPHB6, ZNF512B, PIR, PPP1R11, CFDP1,
STK3, SERPINH1, THAP4, PTPRG, CLYBL, CEP192, LOX, NHSL3, SLC66A1LP, TMEM254, AGL, ANKS3, TENT5C, KAZN, URGCP-MRPS24, FOXC1, KRT19, TMEM141, RAD23B, HABP4, TRMT10B, KAT8, IGF2BP2, POLR3H, STX18,
S100A10, TK2, SETD4, IL7, RAP2C-AS1, BRF1, AMOT, PTPN14, DNAJC3, KDM4B, RPS6KC1, APOO, JADE1, KPNA2, C1orf94, NSMCE4A, GOLGA4, TMEM168, AKR1E2, MRE11, CAPZB, PTPRU, GREB1L, DIP2B, PABIR2,
GFRA1, L1CAM, DPH6, DET1, MSX2, BDNF, TMEM50B, ZDHHC2, DEPDC5, SSBP2, SERINC2, GMPS, RBM26, MOK, LCMT1, CIT, FBLIM1, AS3MT, TBX1, STX2, CDCA2, ATP23, PTPRA, IFT81, FAN1,
ISM1, CCT6A3P, FKBP9, CPPED1, TEAD4, MMS22L, CKLF-CMTM1, RGS7, CIDEB, TUSC3, BCAT2, TMEM171, SAE1, TMEM45A, TRIM16, TMEM67, MNS1, RHNO1, BCKDHB, CCHCR1, SPATA17, AFG3L1P, CREG1, MACROD2, ADAMTS14,
TENT2, REXO5, KIAA0319L, LIG3, PCID2, PTPN11, STC2, CBX7, SLC35D4, PDLIM5, ANXA3, CCDC89, KIAA0753, C12orf75-AS1, NUDT13, PPP2R3B, GPR39, PPHLN1, MYO18A, LHFPL6, STK36, PRRT3, IFT74, PIK3CB, MICAL3,
MTX2, PRPF3, TGIF2, DMAC2L, SPIDR, GRAMD1C, BLTP3A, PNMA8B, EEF1D, DAG1, PAX8-AS1, ABCC4, PSME3IP1, TBC1D12, VCL, H2AC11, RPS6KA4, RNF144B, LINC00856, FKBP11, MIR3181, TSPAN15, SLC2A10, CXCL12, ARHGAP19,
RNLS, LMBRD1, RBX1, RHBDD1, RSBN1L, MIR4435-2HG, KHDRBS3, H4C8, SHISA5, CDCA7, SNX21, COA1, ZNF107, USP16, ZC3H18, LOXL1-AS1, TMEM126A, ALG6, TUBB, MPDZ, IFT122, CUTALP, ZFP69, SIMC1, USP30,
ZNF469, P3H2, EEPD1, SEPTIN7, HDGFL2, OAS3, WWP2, H2BC12, OSBPL5, SARNP, TNFRSF21, EPB41L2, SPATS2, GAPVD1, TANGO6, RSRC1, UBQLN1, INKA1, LINC01535, MSRB3, YIPF2, SCLT1, RAB27B, CYRIB, KCNK6,
LASP1, ZNG1B, BRIP1, ANKRD26, WDR70, SAP30, ACAT2, PHF19, GABPB2, ARMC9, BTBD9, ADAMTSL1, RHOBTB3, N4BP2, DARS2, SPAG16, PIF1, TENM3, MVK, LINC00937, UBAP1, ATR, SIPA1L2, SPIRE1, SLC12A8,
CD302, UGGT1, TNKS, ZFP14, TGIF2-RAB5IF, CDK10, CMTM4, PLAC9P1, TPD52, ZNF232-AS1, PFN2, CEP112, FST, LTBP1, ARRB2, EOLA1-DT, ADAM33, MTCL2, MGAT5, SMPD4BP, TSHZ2, TMEM25, FAIM, WIPF1, NDUFS7,
SERGEF, DDX46, ZNF70, FBXL17, ELAC2, RPA2, CPNE3, HCN3, SACK1D, SNAPIN, PKN3, IL6ST, TPM3, TCF12, H2BC21, PHF20, EXTL2, ASXL1, SUPT4H1, ALDH5A1, CAAP1, RNF4, HPRT1, KIF22, CENPP,
PTPRN2, CYP4V2, ASNS, GSTM4, APLF, PDGFRA, GTF3C1, KIF20A, HSPB3, PRELID2, PTPN9, FBXO36, WASHC5, MPC1, B3GALT9, HPSE2, PRKACA, SLC38A11, TRIM55, SNPH, PLEKHA6, NFS1, MEIS1, LDB2, RFXANK,
MICOS10, CLMB, ADAMTS2, IDH2, COPS3, MAMLD1, PKD2, ABRAXAS2, IQCE, FARS2, PHKB, HAUS1, TIMELESS, DENND2A, FBXL18, ASS1, RPL13P5, CCDC85C, TUBB2B, DPY19L4, THRA, MYADM, AXL, TRAIP, SIK3,
CEP290, ASL, TNNI3K, PMF1, MRPS10, SND1, NHEJ1, SNAI2, LRRC17, IP6K1, PLPP1, KIF26A, MXRA5, ELOVL6, DNA2, RPS6KA2, LIN52, HYCC2, BMPER, LBR, EIF3K, NUP93, LAMA3, SMAD9, GVQW3,
RP9P, ESR1, ZNG1C, CPAP, ALCAM, IFI27L1, SLC1A1, SUN2, IMMT, POT1, FAM66C, CYB5A, LOXL3, NBAS, TRIM14, ANKRD36, DCLRE1A, DNMBP, MACROH2A2, CD81-AS1, LINC00467, SESTD1, CSRNP3, MKI67, WDR91,
TRIM7, KRABD1, ILF3, TSEN2, CAPN1, COQ9, SPATS2L, WDR76, RBM19, UNK, SOCS3, BIRC6, PLAGL1, KIF2C, CTIF, PPP2R3A, SRPK1, ZMYM1, C9, RTEL1-TNFRSF6B, NAV2, ENOX1, DNAAF11, ALG1L10P, PTPMT1,
H2BC18, PCBD2, ITPA, ATP2A2, NEK3, CPSF6, RAC1, MAN1C1, CACNA2D3, PAQR8, CARS2, HDHD2, SYBU, HMMR, IFT25, ANTXR1, BBS1, KCNMB4, BBOF1, EPHB4, CWF19L2, IMMP2L, SYTL2, TRAPPC8, SCAP,
TMEM39B, TMEM131L, SENP7, NASP, PEX11B, GTF2IRD2B, XRCC1, TCF4, IBTK, PODN, GPR75-ASB3, LOC100130691, SLC37A4, ZNF506, GUCY1B1, SMARCA2, LOXL1, MFSD2A, KIF3B, BORCS8, TUT4, PDE6D, SMC4, ERAL1, MTOR,
NIPAL2, NIPSNAP1, ZFPL1, LINC01547, NDE1, SPA17, CLDN11, PCNP, LRCH2, PLPP3, SMC6, MCUB, PDXDC2P, SLITRK5, SAR1B, DENND3, CCAR1, COQ8B, NCKAP5, CTBP1, GXYLT2, RBPMS, MIPEP, NFIB, CPLANE1,
MAD2L1, SEMA6A, TARBP1, LINC00578, PYCR2, COL4A2, CENPS-CORT, NEK1, DAB1, DLGAP4, CSRP2, BPHL, POLR2G, ACOT13, PPIH, DTD1, MCM5, EFNB3, OLFML2B, EHMT1, ATP2B1, ACBD7, TRDMT1, SMYD3, GPC4,
ARL15, KMT2C, CREB3L1, TMEM209, P2RX7, GTF3C2, ANK2, ATP2B4, COG5, CHST15, ATF7, MTA1, GPAT3, SCN9A, HLX-AS1, RGS9, VWA8, HGF, CEP55, NPLOC4, RTEL1, SLC12A2-DT, ZC3H12B, ARHGAP17, CCDC7,
BRCA1, LIN7A, GCAWKR, GPC6, TACR1, XYLB, ZHX3, ZNF395, EXD2, DTYMK, POLI, SYNE2, FAM43A, STIL, GINM1, CDCA8, PLD1, DIAPH1, TTC13, DFFB, MYO5A, CEP57, MAP2, IRAG1, STRA6,
ST6GAL1, CROCCP3, AGAP11, DNAJB6, XPNPEP1, PPP1R12A, TAB1, TWSG1, B3GALNT1, TNFRSF6B, CPM, RNF216, STYXL1, TSHZ3, EIF3H, EFCAB6, HARS1, SH3RF2, PECR, RAPGEF6, ACP2, CASK, CDKL2, HIP1, ZDHHC17,
KIF2A, CHDH, HPS3, LIN9, MIR3681HG, RB1, EPS15, NUDC, TTC7B, RPE, XPOT, LOC107984974, PEX14, SASH1, KLHL26, RGCC, ROCK2, INPP5A, SPDL1, LTBP4, ARHGAP21, ATF6B, ERP44, CMSS1, FPGT-TNNI3K,
LINC02210, NRBP2, BMPR1A, AMBRA1, KANK2, MYOF, PRUNE2, CAB39L, COL21A1, CDC25B, GASK1A, HECW2, ASH2L, COL4A5, QRICH1, TOR1AIP2, NUDT3, C12orf75, HSD17B4, ZCCHC4, LPAR4, DPYD, ANKRD11, ATL3, ORC1,
HAUS5, KLHDC4, APBA2, TMPO, SPATA13, KIF20B, WWC2, USP48, TMBIM4, COSMOC, MIR924HG, GMPR, CHP1, ALG8, RASL12, RCAN3, LRRC75A, PARP11, HDAC6, JAG1, NF1, CAMK2N2, VDR, RAD51AP1, LINC00654,
PITHD1, PSD4, TP53I11, GNAQ, TNS1, HDAC11, KRTAP2-3, SDHAF3, GALNT16, APBB2, DLG3, BRCC3, MPP2, VTA1, TECPR2, SLC9A9, PRDM5, ROR2, AUNIP, CACNA2D1, ASB8, MED8, CTBP2, TSC2, GALNT11,
CFAP300, IL18, MRPS9, GAS6, ZNF536, ABCG2, MAD1L1, GOLM2, IPMK, TDP1, OLFML2A, MAST2, GATAD2B, ZCCHC14, BMPR1B, SHLD1, RNPEPL1, MAP2K6, PHF11, PXN-AS1, DDX60L, ETV4, CDH11, SRPK2, RIPOR2,
MFSD8, UBE2J2, ZFYVE9, TDRD3, DYNC2I1, GINS1, ELFN1, LANCL1, SLC25A11, RFFL, PHOSPHO2, GDI2, TROAP, EIF2AK3, ST6GALNAC2, KIF13B, HOXD13, SDCBP2-AS1, PBX3, SHROOM3, OPHN1, ESCO2, RUFY2, LARS2, SLC38A1,
TNC, CDK17, ZFP41, CAMK2D, DPY19L2P2, PHGDH, SLC4A7, CPED1, NMRAL1, NUP37, PYCR1, YAF2, CCDC18, NBR2, AURKB, UGGT2, BUB1B, NOD1, MYO9A, LAMA4, URGCP, ITGA8, SMIM43, VASN, ECHDC3,
ATP5PO, MPPE1, EHD2, MRPS28, DOCK7, PJA2, VAMP4, PRC1, TBXA2R, ACSS1, PAK4, RABGAP1L, TRPC4, CPXM2, DZIP1L, SLC6A9, ATP9A, GLB1, MPHOSPH9, MBP, DEMA1, SLIT3, BABAM1, UBE3B, TES,
JPX, ATRN, TIMP3, OSBPL3, CCDC8, PPL, SLC30A4, RASAL2, GPT2, GAS2L3, FKRP, PARVA, PTGS1, KCNG1, CEP70, CHMP6, ZCCHC17, HUWE1, STK32B, AKT2, GAL3ST4, SLC39A14, HOXB-AS1, BNIP1, CRABP2,
IGF1R, ARHGAP28, CELSR1, USP33, MLLT3, EPS15L1, MDFIC, PIEZO2, SORT1, UBE2F-SCLY, CMC1, IL17RC, ABL1, KIAA0513, SLC25A20, SNHG31, MLF1, TMX2, FAF2, NEIL3, EXO1, DSN1, NIBAN1, RFT1, AARSD1,
PRDX6-AS1, ZHX1, MEAK7, CFD, LOC105369209, INSYN2B, H2AZ2, P3H4, DNAAF4, GTF2IRD1, C16orf86, ECT2, ELFN2, TBX2, CDKL5, C17orf107, LARS1, ZFYVE28, GPHN, C19orf44, RNF121, SMARCAL1, DDIAS, DTWD2, MFAP4,
F2RL1, RPA3, ALDH18A1, NRG1, SAPCD2, PDE4A, HS3ST5, TTLL11, NXN, DCAKD, IHO1, BTRC, FOXP1, CFAP20DC, EHD3, MCM4, OXCT1, CSPP1, TRIP12, CAP2, EHD4, ARF3, GRIK2, SHTN1, KHDC1,
PDCD7, GNA12, ATRX, NUP98, GRAMD4, AP4S1, CDHR3, PDGFC, MACF1, DPH5, MIS18A, IKBKB, ZFHX3, SGO2, THOC7, TCF19, MBOAT2, LIMD1, AGAP1, SNAP25, ALDH6A1, SLC25A21, GAS7, KCNN2, KIAA1614,
NVL, PRRT2, CLEC16A, GNB5, RAD51D, ABLIM3, GFPT2, RNF32, PLCB4, CEP162, AP2B1, SPRY3, ZFP90, LRRC40, HNRNPA2B1, MALL, ATP2A1-AS1, GPRC5B, FLNA, RUNX1T1, RAB2B, MYO1C, PDGFRL, XPO7, PLEKHA1,
SEMA5A, IQCH, COL18A1, WNK4, C8orf48, PDSS2, C1RL, MGMT, MKX, CC2D1A, TEX261, C2orf68, FNBP1, APOBEC3B, PMM1, MRPL38, CHTF18, CNTLN, AKAP7, UGP2, STX8, DNM3, RBM47, ATG10, CEP78,
CSPG4, RADIL, AP3D1, LOC100130207, IFT43, ALDH1A3-AS1, CENPC, TMEM62, KIZ, RABEPK, QSER1, ARHGEF10L, ATP11C, TULP4, KCMF1, FOXQ1, ARSL, FOXF1, H2BC4, PDIA4, KRT8, ZNF714, MRGPRF, SEPTIN10, LUC7L,
TNRC18, FBXO8, ANLN, TBC1D1, CPSF3, PYM1, SHCBP1, ALYREF, RASGRF2, POLD1, ATP8B1, RFC2, SCARA3, HSP90B1, NANS, BAG4, DCAF6, HMGB3, TLCD4-RWDD3, COBLL1, VXN, UBE2E2, SLC25A40, CCBE1, MCTP2,
ABCD3, NLN, MIR1915HG, ATP5F1A, FNDC3B, DUS4L, AUH, RUBCN, LPAR3, DIS3L2, TMCO4, RAB31, SKP2, MSRB1, TBC1D19, ID1, B4GAT1, DNAAF9, SORL1, NDC1, SRP72, NAP1L4, SPTLC3, NTAQ1, CD109-AS1,
RGMA, SH3GLB2, HHIPL1, BBS4, ASB1, CKLF, TMEM117, NR1H3, BCAP29, PPP1R35, PACS2, FZD7, TBC1D5, INTS3, RAB27A, MED24, LYRM1, CLMP, SH3D19, ANKHD1, PDGFRB, FAM131C, RESF1, ST3GAL1, UBE4B,
COL23A1, FAM86EP, MIDEAS, SLC44A1, SENP1, EDEM3, ADAMTS15, PABIR3, MED22, ARHGAP42, NOVA1, GINS2, CTSC, SUZ12, SYNGR1, TMEM176B, KIAA1217, SLC38A12, MSI2, SIRPA, DOCK10, MARK3, GALNT5, EFTUD2, ARL6IP6,
TNFSF12, RTN3, SIN3B, AKT3, SYNM, KIT, CADPS2, TGFBR3L, SNAI3-AS1, MAPKAPK5, CDC27, ACSF2, FZR1, FRRS1, ACTB, PYGO1, MTMR2, PABPC1L, STT3A, TMEM65, SLC9A8, PAN3, CENPL, PARAIL, TFDP2,
KLHL22, TBL2, TUBA1A, TBCA, LUC7L2, CWC27, GSTCD, MAP3K5, TAF1, BPNT1, ACCS, MAVS, ZNF630, RRM2, GRIA3, ARSB, B4GALT6, PPP3CA, KLHDC10, C4orf36, TRIM52-AS1, NUF2, PARD3B, XRCC4, REST,
NEK4, CLSPN, PLCG2, ADM2, H2AC21, TAPT1-AS1, RIOK1, TTTY14, PLK4, PLEKHG1, ST7-OT4, SARDH, NBEA, FIGNL1, NFIC, WDR31, SNX19, TRO, LAMA5, NR2F1-AS1, HAUS6, SLC25A10, RNF214, CXXC1, PIBF1,
R3HDM2, CARM1, ZNF724, ULK4, CRYBG1, PHKA2, HPF1, CENPH, TPTEP1, AGPAT4, FBXO17, LZIC, ITPR2, ARL13B, PIK3CD-AS2, CACNA1A, ZNF618, POLR2J, ATXN7L1, MRNIP, LFNG, MICU2, BAZ1A, GMDS, ARHGEF6,
CAMKMT, GOLM1, AGO1, VEZT, EIF3L, APOLD1, ACTN4, GGA3, TOM1L2, CENPM, ETFBKMT, ADK, TATDN1, ACAP3, UST, NPIPB5, DAGLB, SERHL2, PRPSAP2, ZFP36L2, PPIL1, KCND1, MBOAT1, FBF1, CLN8-AS1,
SAAL1, ZNF730, MAP3K4, LPGAT1, MYBL1, FKBP5, NSRP1, LSAMP, TNFAIP8, TXN2, GPN1, MEIS2, DIP2C, B3GLCT, NSDHL, VASP, BUD13, ROR1, THSD4, PTGER1, PCED1B, SEC61A1, USP46-DT, DCLK1, DMWD
